Organism: Homo sapiens
Source: Enrichr library LINCS L1000 Chem Pert
Set type: genes differentially expressed after treatment with a drug or compound
Resource: https://clue.io/

Up-regulated or higher (15):
- AASS (aminoadipate-semialdehyde synthase)
- ADH5 (alcohol dehydrogenase 5 (class III), chi polypeptide)
- BICD1 (BICD cargo adaptor 1)
- CASC3 (CASC3 exon junction complex subunit)
- CEP76 (centrosomal protein 76)
- ERAL1 (Era like 12S mitochondrial rRNA chaperone 1)
- GHR (growth hormone receptor)
- GRN (granulin precursor)
- GTF2H3 (general transcription factor IIH subunit 3)
- IFT122 (intraflagellar transport 122)
- PLCE1 (phospholipase C epsilon 1)
- RREB1 (ras responsive element binding protein 1)
- SLC25A13 (solute carrier family 25 member 13)
- TLCD3A (TLC domain containing 3A)
- UBE2C (ubiquitin conjugating enzyme E2 C)

Down-regulated or lower (9):
- ZNF586 (zinc finger protein 586)
- HSPH1 (heat shock protein family H (Hsp110) member 1)
- AMDHD2 (amidohydrolase domain containing 2)
- ENPP1 (ectonucleotide pyrophosphatase/phosphodiesterase 1)
- MELK (maternal embryonic leucine zipper kinase)
- APPBP2 (amyloid beta precursor protein binding protein 2)
- ALDOA (aldolase, fructose-bisphosphate A)
- CLEC1B (C-type lectin domain family 1 member B)
- NPRL2 (NPR2 like, GATOR1 complex subunit)

Set: CPC012 A375 6H-BRD-K58972465-10.0
